Organism: Homo sapiens
Source: Enrichr library L1000 Kinase and GPCR Perturbations
Set type: genes differentially expressed after knockdown, knockout, mutation or overexpression of the named gene
Resource: https://clue.io/

Up-regulated or higher (300):
CTIF TDRD7 HSPE1 WIZ GOLGA2 SLC13A2 TIMM23 ZNF669 TRIM31 RBM26 KCNAB2 CBX5 RCAN3 RPL27 DCP2 SCIN COA3 ASMT IFNA6 EEF1A1 RPS13 NME3 LIME1 GOLPH3 CLIP1
UBC TAF7 TRAF3IP3 SACK1E CBX3 SRM FOXD1 PECR ARHGEF28 SFI1 ST8SIA3 GDAP1 KAT5 SMIM14 ARF6 SCNN1G PCNX2 ALMS1 LOC100129648 NEMF CTDSP1 L2HGDH HNRNPH1 CXCL2 DENND4A
CYP20A1 ITPKC OPN3 FXYD7 SUMO2 SEMA3D RPL27A CPPED1 PITX3 SPAG7 RPL14 ADCYAP1R1 MBNL2 ZSCAN12 RFPL2 UQCR10 ZNF280B REV3L TPT1 BAZ1B RPS4X PTGES2 TGFBRAP1 SRPK2 CR1
MLH3 MAFK PIN1P1 ARHGEF11 DLC1 FER SLC44A4 SIRPG FLJ11710 IFT88 GOLGA4 RAB27B CIAO1 FAS RBBP5 NTRK3 TOLLIP SMG8 UNC5C RPS10 SS18L2 RPLP0 HSD3B2 ATP5F1A NCOA3
GRIA3 EVX1 GAS2 POM121 BFSP1 SPG21 ING1 GOLGA3 RNASEH1 PDZD7 CHRNB2 CDKL2 PURA STOM GEMIN7 IBA57 OGT FOXB1 SLC25A44 FBL UQCR11 TPGS2 DZANK1 CDC40 NENF
OTUD4 ZNF292 FAM131A IBTK NRG2 KBTBD2 KANK3 HOMER1 NEU2 FDXR PPM1A KRT8 P4HTM PIPOX ASTN2 CFAP70 UGGT1 JADE2 RPL7A RPS29 AKAP11 ZNF24 RPLP1 CBX1 SCTR
KIF2A RPL39 NAALADL1 PIM1 ERCC8 ROS1 COPG1 LOC100134713 FAM89B YARS1 UBP1 SSR2 INPP5F RPRD2 PTCD1 RAX EMC9 CCL17 DENND5A ATRX RPL37A SHQ1 SMAD6 CYB5A ANG
ZNF224 RWDD3 LBX1 ACOX1 CBLL1 IDE SMC5 SPAST ALOX15B POLR3B GTPBP2 SLC49A3 ZKSCAN5 C4BPB HLTF CIDEC MYL12A ARID4B ONECUT2 USP34 STIMATE RPL13A TUBA3C ATP6V0A2 LOC100130741
GCC2 MBL1P NMRK2 KIAA0319L ID2B TSR1 ZNF7 TPSG1 NUP54 RPL23A RPL30 EEF1G RPS15A G3BP1 CDK5R2 RPS23 ZFAND5 FAM184A ZIC4 BMPR1A RPL9 GNPAT DNPEP HTR5A GMPPA
POLR2A ASIC3 PHLPP1 MED24 PLCB2 RPS19 WDR25 PIKFYVE TRAPPC8 SP2 AAK1 SLC22A3 GSTA4 H1-4 ZNF334 GADD45A GRAMD1B ZBTB7A SPI1 WDR41 KCND2 TNP1 IPCEF1 RPL41 ZNF384
BAZ2B NEURL1 ATF7IP ATP6V0E1 RPS24 CCDC181 RPS12 FAM120C CHD7 ZFP69B ABCC2 FOXL2 HCN2 CPEB3 ANKS1B UBOX5 HTR2C FAM222B KRT16 RPL28 AK2 ATP9B SNRPE PRB3 TEC
PTP4A2 MYH8 LHCGR BICRAL FBXL18 ZNF408 ZNF544 SMAD2 BMP6 AMBRA1 RPS18 WAPL PMS2P2 PHC3 MIEF1 GCN1 EIF1B RBFA WSB1 IRF3 THUMPD1 OSBPL10 ABHD18 F2 GDPD5

Down-regulated or lower (300):
ABCB8, ABHD8, ACO2, ACTA1, ADAM20, ADAMTS5, ADRB3, AIP, AK1, AKR7A3, ALOX12B, ALOXE3, ALS2CL, AMELY, AP2A2, APTX, AQP8, ARAP3, ARSB, ART3, ATP10B, ATP2B4, ATP6V1F, ATP6V1G2, BBOF1,
BBS7, BCL2L13, BIRC5, BLZF1, BMP8A, BTG4, BTK, CADPS2, CALB2, CALHM2, CAMK2G, CAPN10, CASR, CAST, CBLN1, CC2D1A, CCL16, CCL5, CD44, CDADC1, CDC25C, CDH9, CDHR1, CEACAM3, CELA2A,
CENPB, CENPO, CHCHD3, CHRDL1, CHRNA6, CIITA, CLEC4E, CLTB, CORT, CPA4, CRLF2, CYLC1, DAO, DAPP1, DGCR11, DLG3, DNMT3L, DPY19L4, E2F1, EDC3, EDDM3A, EDDM3B, EEF1E1, EHMT1, EIF5A2,
ENTPD1, EPHA5, EPYC, ERAP1, EXO1, F13B, FAABTP, FAF2, FAM66D, FASTK, FILIP1L, FJX1, FLJ20712, FN1, FOXN1, FOXRED2, GAB1, GABRG3, GDF15, GDPD2, GJA8, GML, GMNN, GPR107, GPR50,
GPX5, GSE1, H2BC15, H2BC17, HAO1, HIRIP3, HLA-DRB4, HLA-DRB6, HNF4A, HNF4G, HSF1, HSPBAP1, HTR1D, HUS1, IDH3G, IKBKB, IL24, IL3, IMPG2, ING4, IP6K1, ITGA9, ITGB4, JAK2, JUP,
KCNA10, KCNAB3, KCNMB2, KCNMB3, KHDC1L, KIAA1654, KIR2DL5A, KLF8, KRT36, KRT38, KRT5, KRT8P12, LCE2B, LCP2, LILRB5, LINC00652, LOC100507284, LOC51145, LPAR3, LRRC37BP1, LRRK1, LYPLA2P1, MAGEB1, MAPKAPK5-AS1, MCM10,
MED15, MELTF, MGAT4C, MIPEP, MLXIP, MMP19, MPL, MRC2, MTMR11, MUC3B, MYO1D, NAA11, NABP1, NACA2, NCKIPSD, NFS1, NHLH1, NMT1, NOL9, NVL, OR1A1, OR5I1, OR7A17, ORC5, OTUB1,
OXR1, P2RX4, PADI4, PARVA, PCDHGB5, PDC, PDE2A, PDE8B, PHLDA1, PHLDA2, PI4KB, PIAS1, PIGL, PKD1, PKP3, PLA2G6, PLIN2, PLK4, PLPP1, POM121L9P, POPDC2, PPBPP2, PPP1R12B, PPP2R2B, PRAMEF11,
PRSS2, PSG11, PSMB2, PSMD2, PSORS1C1, PUM3, PXDN, PXN, RAN, RASSF8, RENBP, RFPL3, RGCC, RGL2, RHBDL1, RNASE1, RORB, RPE, RPS6KB2, S100A4, S1PR1, SCN11A, SDHD, SERPINB5, SERPINF1,
SH3PXD2A, SH3TC2, SHCBP1L, SKA1, SLC10A2, SLC13A4, SLC14A2, SLC17A7, SLC18A1, SLC35F6, SLC39A9, SLC68A1, SLC6A5, SLC7A8, SNAP91, SNED1, SNUPN, SNX13, SNX29P2, SP4, SPACA9, SPAG11B, SPAG5, SPINT3, SRCAP,
SRPX2, ST14, STUM, STYXL1, SULT1B1, TAF5, TAF6, TAPBP, TCP11, TEDAR, TEP1, TERT, TFDP2, TLL2, TMEM161A, TMEM222, TMEM40, TMEM59L, TMOD1, TOP6BL, TPTE, TRD, TRIM10, TRIM23, TRMT9B,
TRPC5, TRPM3, TSPAN15, TUBB3, UBE2D2, UBE2L6, UBQLN3, USP11, USP21, VEGFA, VPS52, VRK2, WDR74, XPO4, XRCC2, XRCC4, YY2, ZFP2, ZKSCAN3, ZMYM6, ZNF248, ZNF276, ZNF391, ZNF492, ZSWIM1

Gene set: DAPK1 knockdown 96h HEPG2
